MLN-8054
Homo sapiens, Enrichr library LINCS L1000 Chem Pert Consensus Sigs

Set type: genes differentially expressed after treatment with a drug or compound
Resource: https://maayanlab.cloud/sigcom-lincs/#/Download

Up-regulated or higher (246):
ACTN4, AEN, AKR1C1, AKR1C2, AKR1C3, ALB, ALCAM, ALOX15B, ALOX5AP, AMZ2, ANXA1, AREG, ASCC3, ASPM, ASXL2, AURKA, AUTS2, BAG3, BASP1, BDNF, BIRC5, BORA, BUB1, BUB1B, CA12,
CALML3, CAV1, CCDC86, CCNA2, CCNB1, CCNB2, CCR7, CDC20, CDC25B, CDC42EP3, CDCA3, CDCA8, CDKN1A, CDKN3, CEACAM1, CENPE, CENPF, CEP55, CGA, CHD9, CHI3L1, CITED2, CKAP2, CKS2, CLCA2,
COL4A5, COL4A6, CORO1C, CRYBG1, CSGALNACT1, CX3CR1, DBI, DDB2, DDX10, DENND1B, DEPDC1, DKK1, DLGAP5, DNAJA1, DUSP4, ECT2, EGR2, ELF5, ENC1, EPB41L4B, EPHA2, EREG, ESPL1, FAS, FDXR,
FHL2, FOSL1, FSCN1, GABRP, GDF15, GEMIN6, GLIPR1, GNAI1, GPRC5A, GTSE1, GZMK, HACD1, HJURP, HK2, HMGCS2, HMMR, HMOX2, HOXA1, HSPA4, HSPA4L, HSPH1, IER5, IGFBP4, IL13RA2, IPO13,
ITGA3, ITGA6, JADE2, JCHAIN, JPT1, KANK1, KCNN4, KIF14, KIF18A, KIF18B, KIF20A, KIF23, KIF4A, KMO, KPNA2, KRT14, KRT15, KRT17, KRT18, KRT23, KRT5, KRT7, KRT81, KYNU, LAMB1,
LGALS1, LMO3, LOXL2, LPXN, MAP4K4, MCCC2, MET, MICALL1, MKI67, MMP7, MTIF2, MYBL1, MYOF, NDC80, NEK2, NELL2, NFATC3, NNMT, NOP16, NRP1, NT5E, ODC1, P2RX5, P3H2, PADI3,
PBK, PDGFC, PERP, PFKP, PFN2, PGF, PHLDA1, PHLDA3, PIP, PKM, PLK1, PLK2, PLXNB2, POLG2, POLR2A, PON2, POSTN, PRC1, PRKACB, PSMD5, PSME4, PSRC1, PSTPIP2, PTGS2, PTTG1,
RAP2B, RPS27L, RRS1, RUNX3, S100A11, S100A12, S100A2, S100A8, S100A9, SAP30, SCGB1D2, SCGB2A2, SEC14L1, SENP6, SERHL2, SERPINA1, SERPINA3, SERPINE2, SERTAD2, SESN1, SFRP1, SIRPA, SLC2A1, SLC38A1, SLC5A6,
SLC6A14, SLC6A15, SMAD3, SNX11, SORL1, SPAG5, SPC25, SPDL1, SPP1, SPRR3, SSX1, STC1, STEAP3, TACC3, TARP, TFF1, TFPI2, TGFA, TGFBI, TGM2, TIGAR, TIMP1, TM4SF1, TMEM158, TNFRSF10B,
TOX3, TP53I3, TP63, TPBG, TPD52L1, TPM1, TPM4, TPX2, TRIAP1, TRIM14, TRIM22, TRIM29, TRIP6, TTK, TUBA4A, TULP4, UCHL1, VAMP8, ZMAT3, ZMYND8, ZNF638

Down-regulated or lower (248):
SPARCL1, RNASE1, MTMR11, EIF5A, ANKRD10, IRF7, OAT, PID1, SLC47A1, IGFBP5, TUBB2A, COX7A1, SOD2, SLC25A1, ENO2, EIF3L, TIMP3, LMCD1, IL1R1, NOP53, ALDOC, TNNT1, PLN, ABCA8, NUTF2,
RPS4Y1, AAMDC, MSH6, ABHD3, ZSCAN18, PECR, DDX60, MSLN, PLSCR4, RAB27A, CCNE2, CTH, AMDHD2, RAD9A, INSIG1, ATF3, FGF9, SPON2, PRDX2, LZTFL1, COLEC12, SH3GLB2, EIF2S3, MCM5, SLC39A4,
PDLIM3, CPSF1, CDK2, EPHX1, DHFR, MDK, ADRA2A, MXRA5, CASP2, HELLS, SELENOP, GNAS, ITM2C, ENPP4, GATA3, SYBU, MXI1, C1S, BSG, DPT, TMEM231, PHGDH, BAG6, COL3A1, TM7SF2,
LTBP3, NDRG2, CYP4B1, HAUS4, HLA-B, TSPAN7, IFITM1, FXYD6, GPC4, TMOD1, NUPR1, SSR3, OSBPL8, ALDH6A1, CYB5R3, IFIT1, HNRNPL, LACTB2, CCDC68, CRY1, DCN, RETREG1, PLA2G2A, DPP4, PCK1,
WLS, POLE2, MYH10, FCGRT, ECM2, DGAT1, RRM1, NQO2, IFI6, DTL, FCGBP, CXCL5, SMPDL3A, KDM5D, CLEC3B, RARRES2, AZIN1, NCAM1, GREM1, HNRNPH2, C1R, ME1, METRN, CD302, PFKL,
TPPP3, SCG2, TSPAN13, PRKDC, LGR5, MFAP5, REG1A, NBL1, MEOX2, ASPN, GOLT1B, PHYH, ANOS1, UNG, PXMP2, SLIT2, THAP12, HEBP2, JUND, UBR7, TNFSF10, CRIP1, GPC3, CDKN1C, GCAT,
ALDH1A2, CRYL1, ADH1B, ACKR3, SFRP4, CTSA, COL6A2, IFT27, RBBP4, TMEM255A, COQ8A, DUT, CDC45, CD81, TMEM106C, MGP, HERC5, VCAM1, PCK2, IFI27, CPM, HLA-A, MCM6, CDT1, MCM3,
COG5, AKR7A3, RAMP1, PLD3, DDAH2, C1QTNF3, COL11A1, HMGCS1, PELI2, MSX1, DEPP1, ADAMTS5, ASNS, INSR, TBC1D15, MACROD1, MCOLN1, FOXO4, EIF1AY, MT1M, IMPA2, WSB1, MLF1, WDR7, SPON1,
MYO1D, WASHC4, VAT1, IRF9, USP1, PDGFRL, SHMT2, TACC1, EIF4EBP1, CCPG1, FMOD, PLTP, UBE2A, MCM4, ASS1, AKR7A2, KDELR3, TXNIP, TMC5, MX1, CLIC5, MCM2, EFNB2, RFC4, TUBA1A,
KLF6, MATN2, RGS5, UCP2, CIB2, RTN3, TCIM, EPHA3, HSPA13, DNASE2, PYROXD1, CD99, PTP4A3, IQGAP2, ARHGEF40, HIVEP1, STT3A, ASMTL, MBP, FBLN5, PCSK5, TSPAN8, CTSF
